Organism: Rattus norvegicus
Source: Enrichr library DrugMatrix
Set type: genes differentially expressed in rat or human cells and tissues after a compound
Resource: https://ntp.niehs.nih.gov/drugmatrix/

Up-regulated or higher (360):
Aasdhppt Acaa1b Acaa2 Acadm Acads Acadvl Acd Acly Actl6a Adora3 Adra2b Auh Ahcy Aifm1 Ak2 Akr1a1 Akr1c14 Alb Aldh3a2 Anxa1 Arl1 As3mt Asgr1 Asgr2 Atp5f1a
Atp5f1c Atp5mc1 Atp5mc3 Atp5pb Atp6v0b B3gnt7 Baat Babam2 Banf1 Bckdhb Bet1 Bola1 Bola3 Btbd1 C18h18orf32 C1galt1c1 C1qa C1qc C4bpa C5h1orf50 Calm2 Camk1 Canx Ccdc43 Ccl6
Cd1d1 Cd302 Cd74 Cdc50a Cdh17 Cdo1 Cdv3l1 Cept1 Cfap20 Chchd3 Chordc1 Churc1 Cib2 Clk4 Clta Cmbl Cmpk1 Cnot10 Commd6 Comt Cope Cops6 Cops9 Copz1 Cox7a2l
Cox7b Cp Crem Csad Cstb Ctbs Cycs Cyp2c6 Cyp2e1 Cyp2f4 Cyp3a18 Cyp3a23-3a1 Cyp51 Cyp7a1 Dapk1 Ddc Ddx1 Ddx27 Dgat2 Dnaja2 Dnajc15 Dnase1l3 Dpyd Dpys Dstn
Dus1l Dusp11 Eef2 Eif2s1 Eif4a1 Eif5 Emc2 F10 Fabp1 Fbxw5 Fetub Fgf9 Fmo3 Ftcd Fyttd1 G0s2 G3bp2 Gamt Gc Gch1 Gclm Gdi2 Gk Glod5 Glrx3
Glul Gnpnat1 Gpbp1 Grpel1 Gsta2 Gstm1 Gsta3 Gstt3 Gtf2b Hadhb Hao2 Herpud1 Hexa Hmga2 Hmgb1 Hmgcs1 Hnrnpm Hp Hsd17b10 Hsd17b2 HSD3B Hsd3b7 Hspa5 Hspa8 Hspb8 Hspe1
Htra1 Idi1 Ilk Immt Inhbe Insig2 Irf7 Isca2 Itih4 Itm2c Jtb Kdelr1 Pnp Lage3 Ldha Ldhal1 Ldhd Lgals8 Lipc LOC120101643 Lrig3 Ltap1 Macroh2a1 Mal2 Map2k5
Med21 Memo1 Mgat2 Mgat4b Mif Mlycd Mpc1 Mrpl18 Mrpl9 Mrps23 Mrps33 Msmo1 Mst1 Mvd Mxd4 Myh9 Naxd Ndfip1 Ndufa3 Ndufa5 Ndufs6 Ndufv2 Nek6 Nfe2l2 Ninj1
Nipsnap3a Nit2 Nlgn2 Nme2 Nnt Nptxr Nr0b2 Nr1h3 Nrep Nudt4 Oaf Oas1k Os9 Ostf1 P4hb Pacc1 Pah Pbld1 Pck1 Pdcd2 Pdcd6ip Pecr Pfdn1 Pfdn5 Pfkfb1
Pgrmc1 Pld2 Plrg1 Pmpca Pold4 Polg2 Polr2g Pon2 Pop5 Popdc2 Ppa1 Ppcs Ppie Ppp1cc Prdx1 Prelid1 Prkag1 Psma2 Psma4 Psma5 Psmb3 Psmb4 Psmb7 Psmc2 Psmd2
Psmd4 Psme1 Pxmp4 Rab11a Rab5a Rarres2 Rbm39 Rbm8a Rbp1 Rcl1 Retsat RGD1564906 RGD1565157 Rida Rnase4 Rnaset2 Rnf130 Rnpc3 Rpl12 Rpl13a Rpl23 Rpl32 Rpl35a Rpp14 Rps17
Rps20 Rps6 Rpsa Rtcb Sar1b Sc5d Sccpdh Scp2 Sdf4 Sdhb Sdhd Sec11a Sec23b Selenof Selenoi Selenop Serpina10 Serpina11 Serpina3m Serpind1 Slc22a18 Slco2b1 Smpdl3a Snrnp27 Snrpel1
Snx5 Sod2 Spcs3 Spp2 Sqor Srsf11 Stat3 Stmn1 Suclg1 SULT1C1 Sult1c2a Sult1e1 Sult2a1 Sypl1 Tagln2 Tbca Tbce Tcp1 Tfam Tfrc Tgoln2 Timm10 Timm13 Tm9sf2 Tmed2
Tmed7 Tmed9 Tmem14c Tmem150a Tmem205 Tmem208 Tmem223 Tprg1l Trir Tsku Txn1 Txndc15 Tyrobp Ube2l6 Ugp2 UGT1A6 Uqcrc2 Uqcrh Urod Use1 Usp18 Vdac3 Vkorc1 Vmp1 Vps25
Washc3 Wbp1l Wbp2 Wdr12 Wfdc2 Yrdc Zfand6 Zfp260 Zfp354a

Down-regulated or lower (240):
A2m, Abhd14b, Abtb2, Acadl, Acox1, Acox2, Acp3, Acsl1, Acta2, Adh1c, Adi1, Adra1b, Adtrp, Agt, Akr1d1, Alad, Alas2, Aldh6a1, Amacr, Amfr, Anapc2, Anapc5, Ang, Aox1, Apcs,
Apoa1, Apoa2, Apoa5, Apoc1, Apoe, Araf, Arf5, Arg1, Asic3, Tat, Atp5po, Azgp1, Azi2, Bach1, Bsg, C3, C4bpb, C9, Ca3, Carhsp1, Cavin3, Cdc42, Cdh1, CES5, Chst10,
Cideb, Clcn1, Clu, Coa5, Cox14, Cox19, Cpb2, Cpq, Cpt1a, Creg1, Cxxc5, Cyb5a, Cyp2a2, Cyp2c11, Cyp2c22, Dennd5a, Dhrs1, Dhtkd1, Dlc1, Dnajc3, Dpm2, Dusp7, Echdc1, Eif3g, Emc3,
Ephx1, Ephx2, Erp29, Fah, Fahd2a, Farsb, Fgb, Fkbp11, Fmo1, Fmo5, Fth1, G6pc1, Gbe1, Ghdc, Gjb1, Gls2, Gnb1, Gnmt, Gstp1, Gys2, Haao, Hadh, Hal, Hand1, Hbs1l,
Hcfc1r1, Helz2, Hhex, Hmox1, Hpn, Hprt1, Hsbp1, Hspb3, Iah1, Ibsp, Inmt, Itih3, Ivd, Kat2b, Katnbl1, Kcna2, Kdm5b, Khk, Klc4, Kmt2b, Kynu, Lamtor1, Lrp1, Lrpprc, Lypla1,
Macrod1, Mag, Manf, Marchf6, Mat1a, Mcee, Mepce, Mgst1, Micos10, Mrpl41, Mrps35, Msrb1, Mtarc1, Mtch2, Ndufb11, Ndufb7, Ndufb8, Ndufs7, Nipsnap1, Nit1, Nme3, Orm1, Osgin1, Otc, Pabir1,
Pemt, Pgam1, Pgap6, Phb2, Pigr, Pklr, Plg, Plpp3, Pmvk, Pnrc1, Pc, Polr2i, Pon1, Ppp1ca, Ppp1r3c, Prdx2, Proc, Prodh2, Prph, Psmg1, Ptgr1, Pth2r, Rab5if, Rai14, Rbks,
Reln, RGD1309362, Rnls, Rpl10a, Rpl39, Rpl6, Rps11, Rps19, Rps8, Rraga, S100a16, Sdc2, Sdf2l1, Sds, Serp1, Serpina3c, Serpina3n, Serping1, Sert1, Slc22a7, Slc25a30, Slc27a2, Slc37a4, Slc38a3, Smad5,
Smarce1, Snw1, Sod1, Sparc, Srd5a1, Srsf5, Stac3, Stap2, Stau1, Tacr1, Taldo1, Tcea3, Tceal8, Tmem176a, Tmem218, Tmem50a, Tnf, Tnfrsf1a, Tnfrsf9, Tnfsf12, Tpt1, Trap1, Tsen34, Tst, Ttn,
Tubb4b, Ube2b, Ubl4a, Ugdh, Ugt2b15, Unc5a, Upb1, Urah, Usp5, Uxt, Vps29, Vtn, Ywhag, Zfp36, Zfp36l1

Gene list: Lamivudine-35 mg/kg in Water-Rat-Liver-0.25d
